Organism: Homo sapiens
Source: Enrichr library LINCS L1000 Chem Pert
Set type: genes differentially expressed after treatment with a drug or compound
Resource: https://clue.io/

Up-regulated or higher (11):
- ABAT (4-aminobutyrate aminotransferase)
- CES1 (carboxylesterase 1)
- FBXL12 (F-box and leucine rich repeat protein 12)
- GADD45B (growth arrest and DNA damage inducible beta)
- GSTA1 (glutathione S-transferase alpha 1)
- KRT8 (keratin 8)
- MAOB (monoamine oxidase B)
- SCD (stearoyl-CoA desaturase)
- SERPINE1 (serpin family E member 1)
- SULT1A1 (sulfotransferase family 1A member 1)
- SYNGR3 (synaptogyrin 3)

Down-regulated or lower (18):
DUSP6, STX1A, PRKCH, MLPH, RGS2, ARL4C, CST7, LCN2, SPRY2, PCNA, CXCL8, HES1, NR2F1, CKLF, CXCL1, DUSP4, ETV1, ST3GAL5

Gene list: LJP007 A549 24H-AZ-628-10
